Organism: Homo sapiens
Source: Harmonizome dataset LINCS L1000 CMAP Signatures of Differentially Expressed Genes for Small Molecules
Set type: small molecule perturbation
Association: gene-small molecule associations by differential expression of gene following small molecule perturbation
Measurement: gene expression by L1000 assay

Increased expression (76):
- 1060P11.3
- ABHD4 (abhydrolase domain containing 4, N-acyl phospholipase B)
- ADM (adrenomedullin)
- AKR1B10 (aldo-keto reductase family 1 member B10)
- AKR1C1 (aldo-keto reductase family 1 member C1)
- AKR1C2 (aldo-keto reductase family 1 member C2)
- AKR1C3 (aldo-keto reductase family 1 member C3)
- ASNS (asparagine synthetase (glutamine-hydrolyzing))
- ATF3 (activating transcription factor 3)
- BLVRB (biliverdin reductase B)
- CCT2 (chaperonin containing TCP1 subunit 2)
- CD163 (CD163 molecule)
- CD200 (CD200 molecule)
- CDKN1A (cyclin dependent kinase inhibitor 1A)
- CLDN10 (claudin 10)
- CLU (clusterin)
- COL6A1 (collagen type VI alpha 1 chain)
- CREB3L2 (cAMP responsive element binding protein 3 like 2)
- CXCL8 (C-X-C motif chemokine ligand 8)
- DDIT3 (DNA damage inducible transcript 3)
- DDIT4 (DNA damage inducible transcript 4)
- DNAJB1 (DnaJ heat shock protein family (Hsp40) member B1)
- ELANE (elastase, neutrophil expressed)
- EPHX1 (epoxide hydrolase 1)
- EREG (epiregulin)
- EZR (ezrin)
- FOSL1 (FOS like 1, AP-1 transcription factor subunit)
- FTH1 (ferritin heavy chain 1)
- G6PD (glucose-6-phosphate dehydrogenase)
- GABRE (gamma-aminobutyric acid type A receptor subunit epsilon)
- GADD45A (growth arrest and DNA damage inducible alpha)
- GARS1 (glycyl-tRNA synthetase 1)
- GCLC (glutamate-cysteine ligase catalytic subunit)
- GCLM (glutamate-cysteine ligase modifier subunit)
- GLUL (glutamate-ammonia ligase)
- GSTT1 (glutathione S-transferase theta 1)
- GULP1 (GULP PTB domain containing engulfment adaptor 1)
- H1-2 (H1.2 linker histone, cluster member)
- H2BC12 (H2B clustered histone 12)
- H2BC12L (H2B clustered histone 12 like)
- H2BC8 (H2B clustered histone 8)
- HBB (hemoglobin subunit beta)
- HERPUD1 (homocysteine inducible ER protein with ubiquitin like domain 1)
- HIC2 (HIC ZBTB transcriptional repressor 2)
- HMOX1 (heme oxygenase 1)
- HSPA6 (heat shock protein family A (Hsp70) member 6)
- HSPH1 (heat shock protein family H (Hsp110) member 1)
- HTATIP2 (HIV-1 Tat interactive protein 2)
- IER5 (immediate early response 5)
- IGHD (immunoglobulin heavy constant delta)
- JUN (Jun proto-oncogene, AP-1 transcription factor subunit)
- KLF4 (KLF transcription factor 4)
- KLK10 (kallikrein related peptidase 10)
- ME1 (malic enzyme 1)
- MOSPD1 (motile sperm domain containing 1)
- MUC4 (mucin 4, cell surface associated)
- PHLDA1 (pleckstrin homology like domain family A member 1)
- PMAIP1 (phorbol-12-myristate-13-acetate-induced protein 1)
- POPDC3 (popeye domain cAMP effector 3)
- PPP1R15A (protein phosphatase 1 regulatory subunit 15A)
- PROM1 (prominin 1)
- RGCC (regulator of cell cycle)
- RSRC2 (arginine and serine rich coiled-coil 2)
- S100A8 (S100 calcium binding protein A8)
- SAT1 (spermidine/spermine N1-acetyltransferase 1)
- SATB1 (SATB homeobox 1)
- SEL1L3 (SEL1L family member 3)
- SIK1 (salt inducible kinase 1)
- SLC2A1 (solute carrier family 2 member 1)
- SLC3A2 (solute carrier family 3 member 2)
- SLC7A11 (solute carrier family 7 member 11)
- TGFBI (transforming growth factor beta induced)
- TXNL4B (thioredoxin like 4B)
- TXNRD1 (thioredoxin reductase 1)
- ZFP36 (ZFP36 zinc finger CCCH-type)
- ZNF430 (zinc finger protein 430)

Decreased expression (48):
- ADD3 (adducin 3)
- AURKB (aurora kinase B)
- AZGP1 (alpha-2-glycoprotein 1, zinc-binding)
- B3GNT1
- BAMBI (BMP and activin membrane bound inhibitor)
- CANT1 (calcium activated nucleotidase 1)
- CCNE2 (cyclin E2)
- CCNG2 (cyclin G2)
- CD36 (CD36 molecule (CD36 blood group))
- CD58 (CD58 molecule)
- CXCL14 (C-X-C motif chemokine ligand 14)
- DLD (dihydrolipoamide dehydrogenase)
- DLGAP5 (DLG associated protein 5)
- DPYD (dihydropyrimidine dehydrogenase)
- ERBB4 (erb-b2 receptor tyrosine kinase 4)
- F2R (coagulation factor II thrombin receptor)
- GALNT11 (polypeptide N-acetylgalactosaminyltransferase 11)
- GATA3 (GATA binding protein 3)
- GFRA1 (GDNF family receptor alpha 1)
- HES1 (hes family bHLH transcription factor 1)
- KRT14 (keratin 14)
- LGALS3BP (galectin 3 binding protein)
- LYSET (lysosomal enzyme trafficking factor)
- MGP (matrix Gla protein)
- MREG (melanoregulin)
- MYBPC1 (myosin binding protein C1)
- NFIB (nuclear factor I B)
- NFKBIA (NFKB inhibitor alpha)
- NPY1R (neuropeptide Y receptor Y1)
- NREP (neuronal regeneration related protein)
- PDGFC (platelet derived growth factor C)
- PIN1 (peptidylprolyl cis/trans isomerase, NIMA-interacting 1)
- PLCB1 (phospholipase C beta 1)
- POSTN (periostin)
- PSRC1 (proline and serine rich coiled-coil 1)
- RFX5 (regulatory factor X5)
- SCGB2A2 (secretoglobin family 2A member 2)
- SLC12A2 (solute carrier family 12 member 2)
- SOX4 (SRY-box transcription factor 4)
- SPDEF (SAM pointed domain containing ETS transcription factor)
- TACSTD2 (tumor associated calcium signal transducer 2)
- TFAP2B (transcription factor AP-2 beta)
- TFF1 (trefoil factor 1)
- TFPI (tissue factor pathway inhibitor)
- TMEM164 (transmembrane protein 164)
- TNFSF10 (TNF superfamily member 10)
- TUBA1A (tubulin alpha 1a)
- VCAN (versican)

Gene set: BRD-K66254772_-666_MCF7_6.0_h_10.0_um
